Gene set: CPD001 MCF7 6H-kanamycin a sulfate-10.0
Species: Homo sapiens
Database: Enrichr library LINCS L1000 Chem Pert
Set type: genes differentially expressed after treatment with a drug or compound
Resource: https://clue.io/

Up-regulated or higher (19):
ARHGAP35 DTNA CEP104 SPICE1 SNHG20 ARHGEF10 PRKG1 AKR1A1 SIGLEC8 ELF5 BAZ2A HAVCR1 KIF15 SLC4A4 SLC4A5 EMILIN1 BBS9 DIPK2B ITIH4

Down-regulated or lower (35):
- CNOT8 (CCR4-NOT transcription complex subunit 8)
- GRM2 (glutamate metabotropic receptor 2)
- CDV3 (CDV3 homolog)
- IL12A (interleukin 12A)
- PLXND1 (plexin D1)
- KHDC4 (KH domain containing 4, pre-mRNA splicing factor)
- SLC25A14 (solute carrier family 25 member 14)
- ACAT2 (acetyl-CoA acetyltransferase 2)
- BCL6 (BCL6 transcription repressor)
- APOC4 (apolipoprotein C4)
- ACSBG1 (acyl-CoA synthetase bubblegum family member 1)
- HADHB (hydroxyacyl-CoA dehydrogenase trifunctional multienzyme complex subunit beta)
- FRZB (frizzled related protein)
- BACE2 (beta-secretase 2)
- CPNE3 (copine 3)
- AOX1 (aldehyde oxidase 1)
- ADM (adrenomedullin)
- OXA1L (OXA1L mitochondrial inner membrane insertase)
- MTCL1 (microtubule crosslinking factor 1)
- IFI44L (interferon induced protein 44 like)
- ALDH3B1 (aldehyde dehydrogenase 3 family member B1)
- HOXB8 (homeobox B8)
- ZNF79 (zinc finger protein 79)
- CNOT3 (CCR4-NOT transcription complex subunit 3)
- CMPK1 (cytidine/uridine monophosphate kinase 1)
- BEND5 (BEN domain containing 5)
- BCLAF1 (BCL2 associated transcription factor 1)
- ZNHIT6 (zinc finger HIT-type containing 6)
- ZNHIT3 (zinc finger HIT-type containing 3)
- DDX19A (DEAD-box helicase 19A)
- ATXN10 (ataxin 10)
- ABR (ABR activator of RhoGEF and GTPase)
- ANXA2P2 (annexin A2 pseudogene 2)
- H2BC12 (H2B clustered histone 12)
- HK1 (hexokinase 1)
